AD-55-HH69_0.1uM
Homo sapiens, Harmonizome dataset NIBR DRUG-seq U2OS MoA Box Gene Expression Profiles

Dose=0.1uM, 1,2-Ethanedione, 1,2-bis(2-chlorophenyl)-, Carboxylesterase Inhibitors targeting CES1, CES2, CES3, CES1P1, CES5A (Novartis, 89076)

Link: https://pubchem.ncbi.nlm.nih.gov/compound/89076
Set type: drug perturbation
Association: gene-drug perturbation associations by differential expression of gene following drug perturbation
Measurement: gene expression by RNA-seq

Increased expression (81):
- RPS14 (ribosomal protein S14)
- LGALS1 (galectin 1)
- UBC (ubiquitin C)
- ELOB (elongin B)
- NDUFA11 (NADH:ubiquinone oxidoreductase subunit A11)
- FAU (FAU ubiquitin like and ribosomal protein S30 fusion)
- RPS15 (ribosomal protein S15)
- S100A9 (S100 calcium binding protein A9)
- S100A6 (S100 calcium binding protein A6)
- C19orf33 (chromosome 19 open reading frame 33)
- PSMB6 (proteasome 20S subunit beta 6)
- RPL37A (ribosomal protein L37a)
- RPS9 (ribosomal protein S9)
- LAMTOR4 (late endosomal/lysosomal adaptor, MAPK and MTOR activator 4)
- BLVRB (biliverdin reductase B)
- TIMP1 (TIMP metallopeptidase inhibitor 1)
- RPS3 (ribosomal protein S3)
- RPL30 (ribosomal protein L30)
- VPS28 (VPS28 subunit of ESCRT-I)
- TMEM258 (transmembrane protein 258)
- RPLP1 (ribosomal protein lateral stalk subunit P1)
- COX8A (cytochrome c oxidase subunit 8A)
- NDUFB7 (NADH:ubiquinone oxidoreductase subunit B7)
- ECI1 (enoyl-CoA delta isomerase 1)
- RPL18 (ribosomal protein L18)
- NDUFB10 (NADH:ubiquinone oxidoreductase subunit B10)
- NAA38 (N-alpha-acetyltransferase 38, NatC auxiliary subunit)
- LSM7 (LSM7 homolog, U6 small nuclear RNA and mRNA degradation associated)
- UBB (ubiquitin B)
- NDUFS7 (NADH:ubiquinone oxidoreductase core subunit S7)
- MRPL14 (mitochondrial ribosomal protein L14)
- GSTP1 (glutathione S-transferase pi 1)
- C12orf57 (chromosome 12 open reading frame 57)
- S100A2 (S100 calcium binding protein A2)
- ROMO1 (reactive oxygen species modulator 1)
- EIF6 (eukaryotic translation initiation factor 6)
- PSMC3 (proteasome 26S subunit, ATPase 3)
- RPS5 (ribosomal protein S5)
- COX7A2 (cytochrome c oxidase subunit 7A2)
- AURKAIP1 (aurora kinase A interacting protein 1)
- RPL8 (ribosomal protein L8)
- UQCR11 (ubiquinol-cytochrome c reductase, complex III subunit XI)
- RPS27 (ribosomal protein S27)
- TIMM17B (translocase of inner mitochondrial membrane 17B)
- PHPT1 (phosphohistidine phosphatase 1)
- MRPL41 (mitochondrial ribosomal protein L41)
- LAGE3 (L antigen family member 3)
- MZT2B (mitotic spindle organizing protein 2B)
- YIF1A (Yip1 interacting factor homolog A, membrane trafficking protein)
- BOLA2B (bolA family member 2B)
- RPL36 (ribosomal protein L36)
- NDUFB9 (NADH:ubiquinone oxidoreductase subunit B9)
- TRMT112 (tRNA methyltransferase activator subunit 11-2)
- CCDC142 (coiled-coil domain containing 142)
- RPLP2 (ribosomal protein lateral stalk subunit P2)
- NDUFAF8 (NADH:ubiquinone oxidoreductase complex assembly factor 8)
- COX5B (cytochrome c oxidase subunit 5B)
- COX6B1 (cytochrome c oxidase subunit 6B1)
- HSD17B10 (hydroxysteroid 17-beta dehydrogenase 10)
- CCNI (cyclin I)
- RPS19 (ribosomal protein S19)
- MICOS13 (mitochondrial contact site and cristae organizing system subunit 13)
- TMEM9 (transmembrane protein 9)
- CISD3 (CDGSH iron sulfur domain 3)
- BLOC1S1 (biogenesis of lysosomal organelles complex 1 subunit 1)
- HSPB1 (heat shock protein family B (small) member 1)
- NDUFA9 (NADH:ubiquinone oxidoreductase subunit A9)
- PSMB3 (proteasome 20S subunit beta 3)
- POLR2L (RNA polymerase II, I and III subunit L)
- ZNF90 (zinc finger protein 90)
- GAPDH (glyceraldehyde-3-phosphate dehydrogenase)
- MRPL52 (mitochondrial ribosomal protein L52)
- DDTL (D-dopachrome tautomerase like)
- RPS18 (ribosomal protein S18)
- SSR4 (signal sequence receptor subunit 4)
- POP7 (POP7 ribonuclease P/MRP subunit)
- UPP1 (uridine phosphorylase 1)
- IFITM3 (interferon induced transmembrane protein 3)
- KRT17 (keratin 17)
- NDUFA13 (NADH:ubiquinone oxidoreductase subunit A13)
- METTL26 (methyltransferase like 26)

Decreased expression (2):
NFKBIA DEPDC1
